Organism: Homo sapiens
Source: Enrichr library LINCS L1000 Chem Pert
Set type: genes differentially expressed after treatment with a drug or compound
Resource: https://clue.io/

Up-regulated or higher (75):
- ACAA2 (acetyl-CoA acyltransferase 2)
- ADAM17 (ADAM metallopeptidase domain 17)
- AKIRIN2-AS1
- ALG12 (ALG12 alpha-1,6-mannosyltransferase)
- ALOX5AP (arachidonate 5-lipoxygenase activating protein)
- ANK2 (ankyrin 2)
- ANXA11 (annexin A11)
- APBA1 (amyloid beta precursor protein binding family A member 1)
- APOOL (apolipoprotein O like)
- ARG2 (arginase 2)
- ARHGAP11A (Rho GTPase activating protein 11A)
- ARHGAP19 (Rho GTPase activating protein 19)
- ARIH1 (ariadne RBR E3 ubiquitin protein ligase 1)
- ASB4 (ankyrin repeat and SOCS box containing 4)
- ATP5PD (ATP synthase peripheral stalk subunit d)
- BMP10 (bone morphogenetic protein 10)
- CACNB2 (calcium voltage-gated channel auxiliary subunit beta 2)
- CANT1 (calcium activated nucleotidase 1)
- CCDC15 (coiled-coil domain containing 15)
- CCL5 (C-C motif chemokine ligand 5)
- CHRNG (cholinergic receptor nicotinic gamma subunit)
- CLDN15 (claudin 15)
- CLEC16A (C-type lectin domain containing 16A)
- COMMD8 (COMM domain containing 8)
- COPZ1 (coat protein complex I subunit zeta 1)
- COPZ2 (coat protein complex I subunit zeta 2)
- CORO1A (coronin 1A)
- COX7C (cytochrome c oxidase subunit 7C)
- CYP51A1 (cytochrome P450 family 51 subfamily A member 1)
- DBP (D-box binding PAR bZIP transcription factor)
- DENR (density regulated re-initiation and release factor)
- DMWD (DM1 locus, WD repeat containing)
- DPP4 (dipeptidyl peptidase 4)
- DRAM1 (DNA damage regulated autophagy modulator 1)
- DTNA (dystrobrevin alpha)
- EPOR (erythropoietin receptor)
- ERAP1 (endoplasmic reticulum aminopeptidase 1)
- EZH2 (enhancer of zeste 2 polycomb repressive complex 2 subunit)
- GOLGB1 (golgin B1)
- HAVCR1 (hepatitis A virus cellular receptor 1)
- HUS1 (HUS1 checkpoint clamp component)
- INVS (inversin)
- MAP2K2 (mitogen-activated protein kinase kinase 2)
- MIA2 (MIA SH3 domain ER export factor 2)
- MTCL1 (microtubule crosslinking factor 1)
- NCR3 (natural cytotoxicity triggering receptor 3)
- NPR1 (natriuretic peptide receptor 1)
- NQO2 (N-ribosyldihydronicotinamide:quinone dehydrogenase 2)
- NRSN2 (neurensin 2)
- NRTN (neurturin)
- NUDT9 (nudix hydrolase 9)
- PARD3 (par-3 family cell polarity regulator)
- PIGB (phosphatidylinositol glycan anchor biosynthesis class B)
- PMAIP1 (phorbol-12-myristate-13-acetate-induced protein 1)
- PSORS1C2 (psoriasis susceptibility 1 candidate 2)
- PTPN21 (protein tyrosine phosphatase non-receptor type 21)
- RNMT (RNA guanine-7 methyltransferase)
- SERPINA6 (serpin family A member 6)
- SH3BP5 (SH3 domain binding protein 5)
- SLC14A2 (solute carrier family 14 member 2)
- SLC5A6 (solute carrier family 5 member 6)
- SMNDC1 (survival motor neuron domain containing 1)
- SRCAP (Snf2 related CREBBP activator protein)
- TNPO2 (transportin 2)
- TSKU (tsukushi, small leucine rich proteoglycan)
- ZNF783 (zinc finger protein 783)
- ZNF787 (zinc finger protein 787)
- ZNF79 (zinc finger protein 79)
- ZNHIT2 (zinc finger HIT-type containing 2)
- ZNHIT3 (zinc finger HIT-type containing 3)
- ZNHIT6 (zinc finger HIT-type containing 6)
- ZSCAN12 (zinc finger and SCAN domain containing 12)
- ZSCAN16 (zinc finger and SCAN domain containing 16)
- ZYX (zyxin)
- ZZEF1 (zinc finger ZZ-type and EF-hand domain containing 1)

Down-regulated or lower (44):
ABCC3, ASGR2, KIF18B, GRAMD1C, ZNF83, HFE, ABCE1, CALM1, BNIP3L, CD320, MFNG, CALY, NR2E3, CCDC91, GABRA4, ID4, GMNN, CLEC1B, ARHGAP33, PYGL, PPIA, CENPN, ARHGAP32, DMAC2, TGFBR2,
CMAS, CSGALNACT2, CNOT8, ALDOA, ITM2B, CD164, STAMBP, ZNF821, ZNF862, ALDH9A1, SNX13, DNAH3, CLEC7A, UTP25, HBB, ASCL1, EIF5A, ZNF91, PHC1

Gene list: CPC014 NPC 24H-s1485-10.0
